# TGM2

Organism: Homo sapiens
Source: Harmonizome dataset LINCS L1000 CMAP CRISPR Knockout Consensus Signatures
Set type: gene perturbation
Association: gene-gene associations by differential expression of gene A following perturbation of gene B
Measurement: gene expression by L1000 assay

transglutaminase 2. Transglutaminases are enzymes that catalyze the crosslinking of proteins by epsilon-gamma glutamyl lysine isopeptide bonds. While the primary structure of transglutaminases is not conserved, they all have the same amino acid sequence at their active sites and their activity is calcium-dependent. The protein encoded by this gene acts as a monomer, is induced by retinoic acid, and appears to be involved in apoptosis. Finally, the encoded protein is the autoantigen implicated in celiac disease. Two transcript variants encoding different isoforms have been found for this gene. [provided by RefSeq, Jul 2008] (NCBI Entrez Gene Database, 7052)

Increased expression (250):
CAV1, LGALS13, DCUN1D4, SRSF1, RDX, CA2, DAPK1, ODAM, STOM, ITGA6, NUSAP1, ENO2, CAV2, HACD3, EXOC5, ETS2, SLC16A1, SCARB2, DPYD, CNN3, TXNIP, CCNA2, CD14, TRAM1, CLDND1,
KIF14, LYPLA1, MRPL36, TMEFF1, COL15A1, MTUS1, KDM5D, IL6ST, NELL1, HPGD, CANX, IFI44L, NRN1, CXCL10, SCAMP1, EIF1AY, XPO7, EDEM3, LCP1, TAF9B, EMP3, TBC1D9, OSMR, EPAS1, MYBPC1,
ITGB2, WSB1, MARCKS, HSPA4L, SPTBN1, SOX11, TMOD3, RCHY1, NUDT21, REEP1, IPO5, LMAN1, EHF, YTHDF1, CD164, MYOT, DDX3Y, HHEX, ALOX5, FLNA, ATP1A2, ADH1B, NCK1, SUB1, ARHGEF12,
MDFIC, PRKCB, ADAMTSL3, KLHL2, ATP1A1, MS4A4A, DUSP6, PALMD, KLHL41, HIPK3, RC3H2, F13A1, TIMP3, VSIG4, TMC5, PALS1, ATAD2, PRKAR2B, GTPBP8, MPZL2, RYR1, USP9Y, CXCL9, MYL2, GIMAP6,
UGCG, ZMYND11, NNT, ADORA2B, FCGBP, NREP, NIBAN1, GNG10, RAD23B, SMPX, PRDX4, NR1D2, UBA6, TMEM45A, TCN1, KPNA4, ISL1, VAMP7, MEX3D, TAGLN2, TPM3, CKM, GLUL, SOD2, USP6NL,
DHRS7, RPS6KA5, WFDC2, TNFSF10, NT5E, ISCA1, ACTB, NETO2, ZWILCH, ANKRD46, MOXD1, GNA13, ANXA3, MECOM, STATH, HSF2, RFX7, SPIN1, BMAL2, PHF1, SGPP1, CXCL11, F3, PRC1, ARHGAP29,
CCL14, COQ2, CSNK1A1, OAS3, GOLM1, FCGR2A, ITPR1, MS4A6A, TLR1, PLN, ARL6IP5, MEIS2, FMO5, LEPR, ANP32E, PDP1, FGL2, LMO3, MCL1, PCLAF, EMP1, DEPDC1, PRSS12, TYMS, TNNC2,
PRDX2, ADCY7, DLD, ACTA1, GDE1, KCTD9, RMI1, IQGAP2, EGR3, RGCC, PPP1R3C, NELL2, NFE2L3, FZD6, LOX, GPRC5A, ZBTB6, CLEC7A, YBX3, CLEC2B, PBK, PLA2G2A, FHL1, LIMCH1, CLIP1,
PKM, MYOZ2, TSPAN8, PCDH8, LST1, PRR4, PLCB1, DLG1, SDC4, MNDA, FABP4, CCR2, SELENOW, GSDMB, ADGRL3, DPY19L2P2, PGCKA1, S100A8, SV2C, PPM1D, SLC6A14, AHNAK2, PCSK2, CPB2, POLE3,
GIMAP4, RNF146, ITPRID2, PER3, DCTN4, CD163, C1QA, PJA2, PDE4B, WASL, ANKS1B, ANP32A, PNMA2, AP1S2, YOD1, ENC1, SLBP, CAPN7, CPVL, CD1D, PTPRE, RCAN2, DSC2, SMC2, EIF5

Decreased expression (250):
MELK, VCAM1, ADAMTS1, PLAAT3, CSRP1, QPCT, PDGFRA, AKR7A3, MAP7, AKR7A2, SPON1, SIRT3, PUF60, DDX10, SLC25A13, EIF5B, KRT7, EFHD1, VTCN1, TBX2, SORL1, MT1F, TBL1X, SLC18A1, STC2,
HOXC6, IL1R1, NNMT, MUC2, MT1H, XPNPEP1, MCOLN1, SELENOP, SCGB1D2, GLA, NTS, NBL1, PAPSS2, AQP3, TXNDC9, BGN, AEBP1, INHBA, BBOX1, DMTF1, ACAA2, CST7, HEPH, UTP14A, CD8A,
ICA1, NUP85, XIC, LRP2, MT1HL1, FARP1, GPR137B, IKBKE, KRT18, TALDO1, NOP56, CYFIP2, KLRK1, CHGB, SMYD3, MICAL2, HSD17B10, CLDN3, PCCB, MCAM, PEPD, KRT81, WT1, KRT19, CLTA,
MT1G, MAPK13, PCK1, MICU2, PXDN, SLC46A3, PSMD2, DNAJC12, ANTKMT, GBA1LP, H2AC6, NADSYN1, ISYNA1, CNDP2, ODC1, CLU, AOC1, MAP1A, COG2, SKAP2, PGLS, H1-2, SCGB2A2, RASL11B, AMIGO2,
ADRA2C, GALNT3, ECHS1, ADGRG1, PTPRCAP, ASAH1, IFITM1, ASNS, EDNRB, TTC39A, PRSS3, MMP19, H2BC5, OSBPL10, NIT2, TCTA, COL16A1, MT1X, CTSW, SPATA20, ATP10A, SLC1A1, MAL, ELOVL1, THBS2,
USH1C, MRPL28, MAP4K4, CTSA, EHD1, CLTB, SELENBP1, ABCB1, PTGDS, RCAN1, CLEC11A, ZNF544, SHLD2, AGT, FMO1, ATIC, GUCY2C, LXN, KCNE4, COLEC11, CIAO3, FIBP, CXCL5, ACAA1, TPP1,
SLC27A2, E2F2, LAMP1, COL18A1, ENG, ADD3, BAMBI, SLC16A6, PI3, CDS2, SERPINE2, SLC12A2, UFM1, SNCA, RSAD1, SGPL1, DLK1, XYLT1, PIM1, GLYAT, PEBP1, POLR2G, PIP4K2C, SLC44A4, NEU1,
RGS5, STYXL1, STUB1, IL17RB, ATP6V1D, KYNU, SLC5A6, TRIB3, PALM, PKP3, PLAT, TM4SF1, NRCAM, SPINT2, TP53I3, CDR2L, SH2D2A, FAHD2A, IGLL1, ATP6V0D1, TBX3, TARP, CTBP2, SPOCK1, UBAP2,
HSPA8, FOXG1, VPS16, ABHD11, LGALS3, VPS51, RARRES1, QDPR, LMCD1, KRT20, BASP1, DHRS11, ANO10, SUOX, PNMA8A, ARMCX6, CXCL12, CPB1, CRIP1, EPS8L1, CRABP1, BOP1, BICC1, IFT88, GUSB,
POR, DHCR7, QPRT, MTIF2, TFPI2, SKIC2, SDF2L1, NFATC1, MRPL58, PIGT, NAV3, IMPDH2, MFSD1, CUTA, RAI2, P3H2, AATF, ADIRF, RTCB, AKAP8, SLC25A1, LAMC3, MT2A, PDGFD, LEFTY1

Link: https://ncbi.nlm.nih.gov/gene/7052
